Set: Hepatocytes Direct Pro-Metastatic Niche GSE109480 1
Species: Mus musculus
Database: Enrichr library RNAseq Automatic GEO Signatures Mouse
Study: GSE109480
Set type: genes differentially expressed between conditions of a GEO RNA-seq study

Up-regulated or higher (250):
Abhd17a, Adam23, Adcy4, Adgre1, Adgre4, Ak3, Aldoa, Ambp, Aplp2, Armc5, Aspg, Atosa, Atp6ap1, Atxn7l3b, Birc5, Bmal2, C3ar1, C4b, C5ar2, C8g, Ca5a, Capzb, Casc3, Ccar1, Ccdc138,
Ccdc148, Ccdc34, Ccl6, Ccr5, Cd207, Cd5l, Cdc42ep4, Cdk1, Cenpe, Cenpm, Cep85, Chmp1a, Cib1, Cip2a, Ckap4, Clcc1, Clec4n, Clu, Cnbd2, Cp, Cplane1, Csf2rb, Cst3, Ctbp2, Ctnna1,
Ctsd, Cxcl1, Cyb561, Cpn1, Dcaf11, Dctn4, Degs2, Dhcr24, Gpt, Dtd1, E2f1, Eef2, Ehbp1l1, Eif1ad19, Eif4ebp2, Eif4g1, Elp3, Endog, Eva1a, F9, Fah, Fam81a, Fchsd2, Fcna, Fga,
Fggy, Fgr, Fmn1, Fstl1, Fxyd5, Gfra1, Glt1d1, Gm10076, Gm10080, Gm15501, Gm4149, Gm8186, Gnai2, Gne, Gpld1, Grn, Gulo, Hc, Hmga1, Hmgcs1, Hpx, Ifi205, Ifitm3, Il1r1, Il1rn,
Inf2, Ip6k1, Irak3, Irf2bp1, Itch, Itgb3, Itih3, Kansl3, Kcnn2, Kif20a, Kif26b, Klhl42, Kng2, Laptm4a, Lpcat2, Lrg1, Lrp1, Lst1, Lyz2, Man2b1, Map1lc3b, Map2k3, Map3k20, Map3k5, Marco,
Mcm6, Midn, Mindy2, Mpzl2, Mrtfb, Msmo1, Mst1, Psap, Mtch1, Mterf3, Mug2, Mup13, Mycl, Narf, Ncf1, Ndrg2, Ndufb7, Nnmt, Nras, Nufip2, Nusap1, Orm1, Orm2, Pcolce2, Pdia4, Pemt,
Pex6, Pigr, Plxnb2, Polr3b, Ppara, Ppargc1b, Ppib, Prex1, Prkcz, Pros1, Psma4, Ptgs1, Ptov1, Ptpn1, Ptpn6, Pzp2, Rad54l2, Rara, Rbm5, Rbp1, Rccd1, Rcsd1, Rfng, Rhbg, Rhobtb1,
Ripk1, Rnaseh2b, Rnf169, RP23-234F23.1, Rpl19, S100a9, S1pr5, Saa1, Saa2, Scap, Scarb1, Selenbp1, Serpinf2, Serping1, Sfxn5, Sh3bp2, Sh3pxd2b, Slc26a1, Slc35e2, Slc46a3, Slc6a12, Slc9b2, Snx10, Acat2, Spata2l,
Spcs3, Spns3, Sspn, Stk4, Stmn1, Stxbp6, Sympk, Tagln2, Tbc1d30, Tceal8, Tcirg1, Tenm1, Tepsin, Tex264, Tifa, Tlr12, Tm4sf4, Tmem176a, Tmem176b, Tmem220, Tmem25, Tmem41a, Tmem63a, Tmem97, Tob2,
Top2a, Trak1, Treml4, Trf, Trib3, Trim35, Tufm, Ube2c, Ubn1, Ulk1, Unc13a, Urah, Usp2, Vps9d1, Vtn, Wasf2, Wdr31, Wfdc17, Yif1b, Zbtb16, Zbtb40, Zcchc24, Zfp346, Zfp871

Down-regulated or lower (250):
Aasdhppt, Acadl, Ahctf1, Alcam, Amigo1, Anxa9, Ap3s1, Arcn1, Arf6, Arhgap24, Arl14ep, Arln, Ash2l, Atf7ip, Atg10, Atp5mc2, Atrn, Avpr1a, AW822252, B3gnt4, Bambi, Btg1, Calb1, Cand1, Capn12,
Carnmt1, Ccdc152, Ccdc175, Cdc123, Cenpa, Chmp2b, Cmtr1, Cnbp, Cnot1, Col27a1, Cops8, Cox16, Cradd, Crat, Cul4b, Dhps, Dhrsx, Dhx16, Dlat, Dnaja2, Dtwd1, Dusp1, Eci1, Egln3, Elmo2,
Elmo3, Elp4, Eri2, Etf1, Etnk1, Fabp1, Fam135a, Fam149a, Fgfr2, Fn3krp, Fst, Ftsj1, Gfm1, Glyat, Gm10053, Cycs, Gm14414, Gm19087, Gm2026, Gm27029, Gm5909, Gm6142, Gm7389, Gmnn, Gmps, Gnai3,
Gng11, Gng12, Gramd2b, Grk5, Grpel1, Gsta3, Gtf2b, Gtf2h2, Gtpbp8, Guk1, Hacd2, Hcn3, Hmgcs2, Hnrnpa2b1, Hnrnpa3, Hnrnpd, Impa2, Ipo4, Irf6, Irgm1, Itgb1bp1, Itpr2, Kcmf1, Kdm3a, Kras,
L2hgdh, Loxl3, Lrwd1, Mcmdc2, Mcur1, Med7, Mettl23, Mfn1, Micos10, Mon2, Mrpl17, Mrpl3, Mrps33, Nae1, Ncbp2as2, Ncln, Ndrg1, Ndufab1, Nek6, Nfrkb, Nfyb, Nipsnap2, Nop10, Npc1, Npffr1,
Ostc, Otc, Pcmt1, Pdcd2l, Pdcl3, Pdhx, Pdzd9, Pfdn2, Pfkp, Pip4p2, Pitpnb, Pla2g12a, Plau, Plekhb1, Plin2, Pllp, Pnpla8, Polr3h, Pp2d1, Ppia, Ppil2, Ppm1a, Ppp1r10, Ppp1r16b, Ppt1,
Prkci, Prmt1, Psmb1, Psmc6, Psmd12, Psmd5, Ptges3, Pus1, Qrsl1, Rab9, Rack1, Raf1, Ranbp1, Rassf8, Rbbp7, Rbm22, Rbm8a2, Rcbtb2, Rer1, Retsat, Rffl, Rhoa, Ric8a, RP24-116C19.5, Rps3,
Rps6kb1, Rpsa, Sap18, Sdhaf3, Sdhd, Sec22b, Seh1l, Sephs1, Sf3b4, Siah2, Slc16a1, Slc19a2, Slc35a3, Slc39a2, Smap1, Smarcd3, Smu1, Snrpf, Sod2, Spryd7, Srsf3, Srsf5, Srsf7, Stk16, Stk38l,
Tab2, Taf1, Tango6, Tbcc, Tbp, Me1, Tdg, Tex30, Tipin, Tm2d1, Tm7sf3, Tmem185b, Tmem33, Tmem87a, Tnfrsf12a, Tox4, Traf3ip2, Trappc2b, Trip10, Trmt10c, Ttr, Tubb2a, Tzmp1, Uba3, Ube2a,
Ube2j2, Ube2n, Ufl1, Ugt2b34, Unc50, Uqcrc2, Usp14, Usp30, Usp38, Vmp1, Vps13d, Vps16, Vps26b, Vps4b, Wsb1, Wtap, Yaf2, Yrdc, Ythdf1, Ythdf3, Zcchc14, Zfand6, Zfp639, Zhx1
